# Rolipram-75 mg/kg in CMC-Rat-Liver-5d

Organism: Rattus norvegicus
Source: Enrichr library DrugMatrix
Set type: genes differentially expressed in rat or human cells and tissues after a compound
Resource: https://ntp.niehs.nih.gov/drugmatrix/

Up-regulated or higher (286):
Zc3h15-ps3, Pbld1, Ntmt1, Thoc6, Lamp2, Agt, Sc5d, Rab29, Eef1b2, Canx, Prxl2b, Hsd17b2, Stard10, Sec11a, Cd302, Cycs, Cxcl1, Ywhah, Minpp1, Abcb11, Cyp1a2, Vmp1, Slc10a1, A2m, Hmgb1,
C3, Retreg1, Jade1, Bri3, Herpud1, Arl8b, Pdlim1, Nr0b2, Ppm1a, Cul3, Shb, Pgcka1, Apoa2, Mrpl43, Pcolce, Glul, Zfp36, Tmed2, Sult2a1, Rps3a, Ndufb11, Atp5f1c, Rps8, Proc, Gda,
G3bp2, Fmo5, Dsp, Rpsa, Kti12, Ube2g2, Rnf139, Sds, Cyp3a18, Ace, Itgb1, Rhoa, Fmo1, Dgat2, Eif4a1, Chdh, Amacr, LOC679725, Akr1d1, Plpbp, Ak4, Pcbp1, Baat, Abhd14b, Hmox1,
Hmgcr, Fasn, Zeb1, Cstb, Lurap1l, Ubl3, Reep6, Tacr1, Rcl1, Ftcd, Calm2, Cpt1a, Ahcy, Serping1, C9, Nr1i2, Unc5a, Uox, Il33, Cyp2c6, Stard7, Stap2, Tst, Sephs2, Cyp7a1,
Smim14, Tspan12, Timm23, Polg2, Slc25a3, Atp6v0b, Nrbp2, Selenow, Gdi2, Prdx1, Acta2, Rab5if, Upb1, Abca8a, Nedd4l, Pabir1, Apcs, Dhrs1, Hprt1, Emc3, Nudt4, Myo1b, Csad, Acly, Clu,
Ca3, Pfkfb1, Hp, Khk, Grpel1, Hmgcs1, Atp5mc2, Polr2i, Echs1, Fkbp5, Pigr, Dazap1, Ndufa5, Hmga2, Cebpa, Ugt2b15, Apoc1, Lamp1, Cp, Atp1b1, Acsm2, Gsta2, F5, Aldh6a1, Apoa5,
Arg1, Ivns1abp, Ebp, Sec22b, Il1rap, Dnaja2, Ece1, Decr1, Clta, Tat, Tnf, Ctsl, Sult1a1, Tomm22, Fetub, Nqo1, Prodh2, Vegfa, Mpc1, Rdh16, C4bpa, Chd1l, Rpl39, Adh1c, Cdo1,
Pccb, Npm1, Ppp2ca, Cfi, As3mt, Lcn2, C5l1, Itih3, Mtch2, Ergic1, Tmed9, RGD1565157, Tmem176a, Cldn3, Junb, Cyb5a, Ube2b, Ppcs, Enc1, Alcam, Ang, Hpn, Cyp3a23-3a1, Serpina3n, Tmem38b,
Il6r, Slc38a3, Pmpca, Tpsb2, Pkdcc, Rps17, Mfsd2a, Tm4sf4, Myh9, Myadm, Slc2a2, Rnase4, Chpt1, Stat3, C1qbp, Serpina10, Hnrnpf, Cyp2c22, Gnai3, Akr1c14, Pnpla2, Hnrnpk, Ptpn21, Glyatl2, Gdf15,
Ppp1r3c, UGT1A6, Rps15, Mat1a, Ap1ar, Zfp354a, Tmem256, Cyp2e1, Nherf1, Mtarc2, Snw1, Fh, Haao, Prkar2a, Nlrp6, Orm1, Nupr1, Ybx1, C4bpb, Pdk2, Nr1d2, Degs1, Dpyd, Slc38a2, Serpina3m,
Pck1, Rexo4, Enpp2, Dhtkd1, Prodh1, Asgr2, Asgr1, Rpl10, Pon1, Rps7-ps20, Klf9, Ywhag, Tpt1, Pcsk6, Fgb, Rab17, Arf4, Ak3, Rab11a, Rad23b, Cltc, Mtarc1, Slc27a2, Usp2, Fmo3,
Comt, Slc37a4, Slc40a1, Sorbs1, Cd63, Eif2s1, Cyp1a1, Ppm1b, Uso1, Anp32a, Mtss1

Down-regulated or lower (314):
Abcc2, Abcc6, Abhd8, Acaa1b, Acaa2, Acadl, Acadm, Acadvl, Acat1, Acp2, Acsl1, Acy1, Adipor2, Adora3, Adtrp, Agpat2, Aifm1, Akr1a1, Akr7a3, Alad, Alas2, Alb, Aldh3a2, Amfr, Ankrd13c,
Anpep, Apoa1, Apoe, Arap1, Arhgef19, Asic3, Atf3, Atp5f1a, Atp5mc3, Avpr1a, Banf1, Bcas2, Bckdhb, Bkgd, Bmal1, C18h18orf32, C1h19orf12, Carhsp1, Cavin3, Cbs, Ccl6, Ccnl1, Cd74, Cdh1, Cdh17,
Ces1c, Ces1e, Chka, Chkb, Churc1, Ciapin1, Cisd3, Clpx, Cmbl, Cmtr1, Cope, Cops6, Cops9, Copz1, Cox7b, Cpb2, Cpn1, Creg1, Crot, Csrp1, Cth, Cxcl12, Cxcl9, Cyp2c11, Cyp2f4,
Cyp4f6, Dab2ip, Dcxr, Ddc, Depp1, Dexi, Dhrs3, Diaph1, Dlc1, Dnaaf9, Dnajc15, Dnpep, Dpys, Dram2, Dus1l, Eef2, Egfr, Ehhadh, Ei24, Eif5, Enpep, Ephx1, Erp29, Faap24, Fabp1,
Fabp7, Fads1, Fahd2a, Fam162a, Fbp1, Fbxo9, Fbxw5, Fcna, Fth1, G0s2, G6pc1, Gars1, Gbe1, Gc, Gck, Gckr, Ghdc, Gjb1, Glod5, Gpn1, Grhpr, Gstm1, Gsta3, Gucy1b2, Hacd2, Hacl1,
Hadh, Hadhb, Hal, Hao2, Hbs1l, Helz2, Hmgn1, Hnrnpm, Hrg, HSD3B, Hsd3b7, Hspa5, Hspa8, Hspe1, Ibsp, Immt, Inmt, Insig2, Isca2, Itih4, Kank1, Kcna2, Pnp, Kynu, Lage3,
Lamtor4, Ldha, Ldhal1, Lipc, Lman1, LOC100125365, LOC120101643, LOC685548, Ltbp4, Mal2, Manf, Map2k5, Marchf6, Mbl1, Mgmt, Mgst1, Mogs, Mpst, Mrfap1, Mrpl15, Mrpl28, Mrpl52, Mrps33, Mst1, Mxd4,
Naxd, Ndufb5, Ndufb7, Ndufs7, Nedd8, Nfe2l2, Nlgn2, Notch2, Nptxr, Nr1h3, Nr1h4, Nrep, Nt5e, Nudt7, Oaf, Osgin1, Pacc1, Papss2, Parp16, Pdia3, Pdk4, Pecr, Pemt, Pgap6, Pgk1,
Pgrmc2, Phb2, Phlda3, Pklr, Plbd2, Pmvk, Pnrc1, Ppa1, Ppdpf, Prdx4, Prph, Psma4, Psmb3, Psmb7, Psmd2, Psmd4, Pts, Pttg1ip, Puf60, Rab38, Rack1, Raly, Ran, Ranbp1, Rarres2,
Rb1, Rbis, Rbp1, Rcbtb2, Retsat, Rnaset2, Rnls, Rpl12, Rpl23, Rpl32, Rps11, Rps19, Rps20, Rps6, RT1-Da, Scp2, Sdf2l1, Sdhb, Sdhd, Secisbp2l, Selenbp1, Selenop, Septin9, Serpina3c, Serpind1,
Sert1, Shfl, Shmt2, Sigmar1, Slc16a1, Slc19a2, Slc22a1, Slc22a18, Slc22a7, Slc25a30, Slc39a8, Slc46a1, Smad5, Smpd1, Sod1, Sparc, Spp2, Sptbn1, Srd5a1, Ssna1, St3gal6, Stac3, Stmn1, Stmp1, Sts,
Stt3b, Sult1e1, Sumo3, Swi5, Tars1, Tbca, Tent2, Tgoln2, Tle5, Tln2, Tmed7, Tmem134, Tmem135, Tmem14c, Tmem150a, Tmem205, Tmem223, Tmem50a, Tmpo, Tprg1l, Tram1, Trim5, Tsc22d1, Ttc13, Ttn,
Tubb4b, Txn1, Txndc15, Ube2l6, Ubqln1, Ugdh, Urah, Urod, Wbp2, Xpc, Xpo7, Zfp36l1, Znrf1
